# A549 CURCUMIN 100NM 24H

Organism: Homo sapiens
Source: Enrichr library Sciplex Drug Perturbation Signatures 2025
Set type: genes differentially expressed after treatment with a drug or compound
Resource: https://jaspar.elixir.no/

Up-regulated or higher (498):
DIP2B, CKAP4, CLOCK, RPL5, CCDC97, GRB2, GPX2, CHST11, DNM1L, SIPA1L3, KNL1, TRMT61B, PTPRG, ERP29, GPHN, HS2ST1, TPD52, NCAPG2, VTI1A, DHX15, ATP2B1, GULP1, CENPE, ITGB3BP, REV1,
DLG5, CALR, RALGAPA2, COP1, SFSWAP, TOM1L2, NPRL3, PACSIN2, ASXL1, ATP5MG, HOOK3, GABRB3, IQGAP2, YIPF6, CCDC93, PDAP1, HNRNPD, GART, SUPT3H, PSMC2, HSPH1, GIPC1, KRT8, KANK1, LAMA5,
ZSWIM6, NDUFB10, AGFG1, CCT3, RRBP1, CD151, TOX3, SHTN1, DDX46, FAM168B, TM4SF20, WNK1, SH3BGRL, AKR1C2, ANXA2, EEF2, IQGAP1, ABCC2, GAPDH, PRRC2C, ACTN1, MAP4K4, NPM1, ATP5F1E, DENND4B,
TUFM, TGIF1, CHLSN, MZT2B, UBE2R2, AIFM1, RNASE3, CEP128, GCLC, TFRC, CNOT10, ANXA8L1, MUSK, GLS2, COA1, LPCAT3, CERS2, SLC7A11, ZNRF3, KLHDC4, ENO1, SSH2, ABL1, TCEA1, MOSMO,
SMARCA5, ZBTB44, SMC3, CNOT1, NDUFV1, INTS2, ADAM10, SLC7A5, MRPL13, MTUS1, LATS1, CENPB, TUBB, VPS51, APMAP, GTF3C1, INTS7, TBCE, OLA1, MEIS2, TRIM56, LARGE1, TMSB10, DYM, BASP1,
CLIP1, IPO5, GSTP1, S100A10, PIK3R1, IGF2BP3, ELOB, CALM1, DTNB, SCFD1, LRBA, P3H2, PPP2R5E, PKM, UPF2, RPL37A, PTPRS, HCFC1, APRT, SEC62, EMC10, NOVA1, EIPR1, PLCH1, RPS27A,
RARB, BAZ2A, KRT7, MKI67, ANO6, CEACAM6, KRT18, GFOD1, PCDHB16, VPS36, ATP6V1A, TOMM40, NASP, RHOA, CUX1, UBAC2, TMEM135, SUMO2, MBNL1, TPD52L1, AKR1C3, RBM8A, RPL22L1, MNAT1, RPN1,
SLC2A1, CUEDC1, RNF43, PLP2, UBC, TMED3, RFX3, SEC23B, PRMT1, CCT6A, OLFM2, PTGES3, GNPNAT1, DOCK10, SLC44A1, KIF2A, PYGB, PHGDH, TIAL1, MAP7, MGST1, HIPK2, STARD7, TSR1, DNMBP,
ARHGAP18, PPP1R13B, ADISSP, GTF2IRD1, LMAN2, RSL1D1, MORC4, SLC25A43, RPL36AL, XYLB, UBB, SNRPD2, PACS1, PLXNA2, SNRPB, EIF4G1, KNTC1, COX6B1, ARFGAP3, DIAPH1, ARHGDIA, ZC3H3, MAST2, XRN1, SLC7A7,
ESYT2, FYB1, GOLGB1, ZWILCH, SINHCAF, ASH1L, RRAS, KRT19, UBE2S, HSF1, YBX3, FADS2, NCOA1, FANCC, UBE2N, RPS3, RUVBL2, ROCK1, ZCCHC4, NOP58, CYP20A1, HSP90AB1, MTX2, SCD, ABTB3,
INHBB, TPM4, MORC2, PROC, TMEM43, PTMS, SMC4, KLF6, STIM1, TBX3, HGS, LMNA, PSME4, CPSF3, GALNT1, NT5E, NSD2, ETFB, PHLPP2, URI1, AQR, MYH9, LNPK, GCLM, PA2G4,
CAVIN1, AKR1C1, CAMSAP2, ASAP1, MPG, MCMBP, TLK1, BCOR, D2HGDH, HNRNPU, WBP2, RPTOR, BCAR3, BFAR, TRIM28, TSKU, EIF4B, CHCHD10, RPL32, SET, LYPLA1, B4GALT5, ACACA, MIS18BP1, NDUFA10,
LRIF1, DCBLD2, USP24, PTPRM, ATG7, PFN1, MYH14, NBEAL1, PTMA, PPP1R9A, CSNK1D, ECE1, ANXA1, TCERG1, MYOF, TFF1, LASP1, ALDH3A1, BRIP1, UBE2K, TAF15, CIAO2A, KLHDC10, TCF20, SLC35B4,
TGOLN2, DHCR7, ULK2, CDK8, BMPR2, UBE2I, PPP1CA, PRC1, NSRP1, EPB41L1, ALDH1A1, PHF14, PRPF40A, ZBTB7A, ACTG1, MCM6, RBFOX3, SIK3, CENPP, ACTN4, ASAP2, STX4, HMGA1, ATP5MC1, P4HB,
CCM2, HDAC4, PHPT1, SPAST, TNPO3, SMOX, TARBP1, GNPDA1, NSMCE2, CEMIP, MTDH, HNF1A, ETF1, ZNF609, MBOAT7, RTN4, U2SURP, ELF3, FNBP1L, GNAQ, NOL11, RAB10, IGF2BP1, DCBLD1, NT5DC1,
PLAUR, COASY, MYO1B, RBMX2, GPATCH2, SCFD2, NAMPT, HIF1A, STARD3, NMRAL1, FHL2, CNKSR3, GRAMD1B, NAP1L4, CLASP1, SERINC2, CMSS1, AARS1, PNPLA8, FANCA, POM121C, CATSPERB, CEP350, CDC42BPB, LRP8,
UQCRH, SETX, EHBP1L1, RPS17, ID1, CASK, SLC12A2, AGGF1, MYO19, ILRUN, ATP5F1B, H2AZ2, FBXL5, PRDX5, ATM, CD81, MICU1, MEF2A, NQO1, RPL12, NHSL1, NAA15, RPL3, ITFG1, NAPEPLD,
KDELR1, SH3PXD2B, KIFC3, COX6A1, ARHGAP35, NRCAM, CNNM1, BICD1, CUL3, ABHD8, MLEC, ATP5MK, BOD1L1, HSD17B12, GIGYF2, PLEKHA6, AKR1B10, RAD51B, LARP1, PLCE1, RPL37, HSPA4, PRPF6, TMPO, PIP4K2A,
DDX42, CPNE4, SMAD6, TONSL, POTEF, FAM135A, CCNI, CENPF, POLR1A, NUP153, ST3GAL1, YLPM1, SSRP1, UGGT2, ARB2A, FAT1, MARCKS, CD63, S100A4, FTL, LIN9, APBB2, SPNS1, ACTR2, PDSS1,
UBA2, WAPL, RPLP1, CCDC88A, DHDDS, TRIR, SRBD1, ADAM17, AP1S3, RPS6KA4, NFKB1, RAP1GDS1, SLC25A16, GPC1, CLSTN1, TM7SF3, MRTO4, CORO1C, NEDD4L, PIGL, SRRM2, TPI1, CD44

Down-regulated or lower (500):
ABCC3, ABCC4, ABI2, ABTB2, ACBD6, ACSL3, ACYP2, ADAM9, ADCY8, ADD3, AFF1, AFF4, AGAP1, AHNAK, AKAP12, AKIRIN1, AKT3, ALDH3A2, ALDH3B1, ANKRD27, ANKRD28, ANKRD36C, ANKRD44, ANTXR1, APLP2,
APP, APPBP2, ARF4, ARHGAP1, ARHGAP26, ARHGEF28, ARHGEF3, ARID2, ARIH1, ARL15, ASCC3, ASPH, ATP8B2, ATP9A, ATXN2, AUTS2, AXL, BABAM2, BBX, BCAS3, BICC1, BIRC6, BLVRB, BMPR1B, BRAF,
BRD10, BRD4, BRD7, BSG, C2CD5, C5, CA12, CABLES1, CACNA1D, CBX1, CBX5, CCDC92, CCNK, CCNY, CCNYL1, CDK12, CDK13, CDKAL1, CDKL5, CDR2, CELF1, CEP170, CEP95, CFH, CFLAR,
CHKA, CKAP5, CLINT1, CLU, CNOT12, CNTN1, CNTNAP3B, COL5A2, CPPED1, CREM, CRIM1, CSGALNACT1, CSTPP1, CTSL, CWC25, CYB5B, CYP24A1, DCAF6, DDB1, DENND5A, DENND5B, DHRS3, DICER1, DMXL2, DNM1,
DOCK5, DYNC1H1, EBF1, EDEM3, EDN1, EEIG1, EFNA5, EGLN1, EHBP1, EIF2S3, EIF4A1, ELF2, ELL2, EML4, ENOSF1, EPS8, ERC1, ERC2, ERLEC1, EVA1C, EXOC2, EXOC4, EXOC6, EXT1, FAF2,
FAM107B, FAM13B, FAM168A, FAM222B, FBXL20, FBXO17, FBXW2, FCGBP, FCHSD2, FGB, FGD6, FGG, FHIT, FILIP1, FLNB, FLVCR1, FMNL2, FNBP4, FNDC3B, FOSL1, FPGS, FRMD3, G3BP2, GFPT1, GIT2,
GJD3, GLIS3, GMDS, GOLM2, GOLPH3L, GPC6, GPRC5A, GRAMD1A, GRB10, GSR, HADHB, HAUS6, HECTD4, HIP1, HNRNPC, HNRNPM, HOXB3, HSDL2, HSPA9, IARS1, ICE2, IDE, IL18, IL6ST, IMMP2L,
INO80, INO80D, INPP4B, INSR, ITCH, ITGB4, ITGB5, ITSN2, KDM5B, KDM6A, KHDRBS1, KIDINS220, KIF13A, KIF21A, KIF22, KIF3B, KPNA6, KSR1, KYNU, LAMB1, LANCL1, LAPTM4A, LARP4B, LDLR, LGR4,
LPGAT1, LRMDA, LRP1B, LRPPRC, LRRK2, LSM14A, MACF1, MACROD2, MALT1, MAP2K4, MAP3K13, MAP3K2, MBD5, MCM9, MCU, METTL16, MKLN1, MLPH, MMAB, MSRB3, MTCL1, MTCL2, MTHFD2, MUC5AC, MUC5B,
MVP, MYH10, MYLK, MYO18A, MYO1E, MYO9A, NAALADL2, NBAS, NCKAP1, NDUFS1, NETO2, NF1, NFAT5, NFIA, NINL, NLK, NOL10, NR3C1, NR4A1, NRBP1, NRG1, NRP1, NT5C2, NTN4, NUFIP2,
NUP155, NUP210, OGA, OGT, PAFAH1B1, PALLD, PAPPA, PARP4, PARPBP, PATJ, PAWR, PCDH9, PCED1B, PCNX2, PCYOX1, PDCD6IP, PDE10A, PDE3A, PDE4B, PDE4D, PDE7A, PDE7B, PDE8A, PDGFD, PDIA3,
PDLIM5, PDXDC1, PEAK1, PER2, PHF21A, PHKB, PHLPP1, PIK3C2A, PIK3CB, PLA2G4A, PLD3, PLD5, PLEKHM3, PM20D1, POGZ, PON2, PPP1R21, PPP3CA, PREPL, PRG2, PRKCSH, PRKD2, PTEN, PTP4A1, PTPN12,
PTPRA, PTPRJ, PUM1, R3HDM2, RACK1, RAP1B, RAP1GAP2, RAPH1, RARRES1, RASSF3, RB1CC1, RBL2, RBM33, RBM5, RBM6, RBMS1, RDX, REL, REV3L, RHOBTB1, RHPN2, RIC1, RIN2, RIOK3, RNF10,
RNF111, RNF19A, RPL15, RPL18, RPL28, RPL30, RPL7A, RPS24, RPS6, RPS6KA3, RPS7, RPS9, RSPRY1, S100PBP, SAMD4A, SBF2, SCAF11, SCAPER, SCN9A, SCYL2, SEC11A, SEC23A, SEMA3A, SEMA3C, SENP6,
SETBP1, SETD5, SEZ6L2, SGCD, SHANK2, SHLD1, SKIC3, SKIL, SLC20A2, SLC22A3, SLC23A1, SLC25A2, SLC25A21, SLC25A24, SLC2A3, SLC35F5, SLC9A8, SLF2, SLPI, SMAD3, SMG6, SMOC1, SMURF1, SMURF2, SND1,
SNRNP70, SNX14, SNX25, SP3, SPAG9, SPATA6L, SPATS2, SPATS2L, SPPL3, SPRED1, SPRED2, SQSTM1, SREBF1, SREBF2, SRGAP1, SRPK2, SRSF10, ST3GAL2, ST3GAL3, ST8SIA4, STAT3, STAU1, STIL, STK39, STRN,
STXBP1, SUPT6H, SVIL, SYNE1, SYT1, TAB2, TACC1, TACC2, TANC1, TANK, TAOK1, TAOK3, TBC1D8, TBK1, TCF12, TCF7L2, TEAD1, TFCP2, TFDP2, TFPI, TGFBI, TGFBR2, THSD4, THSD7A, TJP1,
TKT, TLK2, TM4SF1, TMC5, TMEM117, TMEM164, TMEM245, TMOD3, TMPRSS4, TNFRSF10B, TNFSF15, TNKS, TNRC6A, TNRC6B, TOMM70, TOR1AIP2, TP53, TP63, TPT1, TRA2A, TRIO, TRIP12, TRPC1, TTC3, TXNRD1,
UBE2D2, UBE2E1, UBL4A, UBR4, UNK, USP25, USP32, USP36, USP8, UTRN, VAPA, VASP, VDAC2, VIM, VKORC1L1, VMP1, VPS35, VPS53, VSIG10, WDFY3, WDPCP, WSB1, WTAP, WWC1, WWP1,
XIAP, XPNPEP3, XPO1, XRN2, YAF2, YWHAB, YWHAE, YY1, YY1AP1, ZBTB20, ZCCHC7, ZEB1, ZFHX3, ZFR, ZMYM2, ZMYND8, ZNF146, ZNF207, ZNF254, ZNF280D, ZNF407, ZNF618, ZNF638, ZNF652, ZSWIM7
